Gene list: Argonaute Phosphorylation Microrna-Mediated Polya GSE89940 1
Species: Homo sapiens
Database: Enrichr library RNAseq Automatic GEO Signatures Human
Study: GSE89940
Set type: genes differentially expressed between conditions of a GEO RNA-seq study

Up-regulated or higher (250):
ABCC3, AC023283.1, ADAM9, AHNAK, AMIGO2, AMMECR1, AMPD3, ANKRD52, ANXA11, ANXA3, ANXA5, AP3S1, APBB2, APOL2, ARCN1, ARF4, ARL2BP, ATG12, ATG4A, ATL3, ATP6V0A4, ATP6V1D, ATP6V1E1, AXL, B2M,
BIRC3, BMP2K, BMP4, BTG2, BTG3, C19orf33, CA13, CALM2, CAP2, CAPZA1, CARNMT1, CASP7, CASP8, CCND1, CCPG1, CD109, CDC25B, CDC37L1, CDC42BPA, CDKN1A, CEACAM1, CEMIP2, CLIP1, CLIP4, CLOCK,
CLTC, CNN2, COL12A1, COL17A1, COQ10B, CPA4, CTAGE8, CTD-2369P2.12, CXCL1, CYBRD1, DCP2, DDA1, DDAH1, DDIT3, DESI1, DICER1, DMXL1, DNAJA4, DNAJB4, DNAJB9, DTX3L, EHD1, EIF5A2, EPDR1, EPHA2,
ERAP1, ERBIN, EREG, F3, FAM222B, FAS, FGD6, FYCO1, GABRP, GCLM, GFPT1, GK5, GNPDA2, GRAMD1B, H1-2, H2AC6, HECTD2, HEMK2, HHLA1, HIF1A, HIPK3, HMGA2, HOXB4, HSPA4L, HSPA8,
HYCC2, IFIH1, IFIT1, IFIT3, IFITM3, INPP1, ITGB4, ITSN2, JAK1, KATNAL1, KBTBD8, KCTD9, KLF6, KMT5A, KRT80, LARP4, LEPROT, LMLN, LONRF3, LRRFIP2, LRRK1, MALT1, MAP3K2, MAPK6, MARVELD2,
MCFD2, MDM2, MEAK7, MICB, MIDN, MIGA1, MOSPD2, MT-ND1, MTMR9, MTND1P23, MTND2P28, MVP, MYADM, MYBL1, MYO1C, NACC2, NCEH1, NEDD4, NFIB, NKIRAS1, NMI, NPB, NRG4, OAS3, OSMR,
OSTM1, OTUD4, PABIR2, PARP12, PARP14, PARP9, PHLPP2, PICALM, PLEKHM1, PLK3, PMP22, PNPO, POLK, PPFIBP1, PPM1D, PPP2R1B, PRKAG2, PRNP, QKI, RAB18, RAET1L, RB1, RBM24, REEP3, RGPD6,
RHOB, RNASEL, RO60, RP11-611O2.3, RP5-850E9.3, RRM2, RTCA, RUFY2, RUNX1, S100A10, S100A11, SAMD4A, SAMD9, SCFD1, SCGB3A2, SCML2, SEC23A, SEC24A, SEC24D, SECISBP2L, SECTM1, SERPINB9, SETD7, SFN, SGMS2,
SH2D4A, SH3BGRL3, SLC25A24, SLC35D1, SLC44A3-AS1, SMPD1, SNX3, SORL1, SPATS2L, SRGAP1, SRPRA, SSR1, STAG3L4, STAM, STAMBPL1, STX12, SYDE1, SYNJ1, TACC1, TAF13, TAF9B, TAPBP, TBC1D20, TGFA, TGOLN2,
TIGAR, TLR3, TMED5, TMEM131, TMEM167A, TMEM245, TNFRSF10B, TNFRSF12A, TOB1, TOR1AIP1, TPM4, TRIM22, TRIP12, TTC1, UGP2, UHMK1, ULBP2, VCAN, VPS36, WNT9A, ZC3HAV1, ZDHHC9, ZMAT3, ZNF385A, ZNFX1

Down-regulated or lower (250):
UBA7, ARL2-SNX15, SFI1, LARGE1, ACSF2, CORO1A, RAB11FIP4, CTSH, HES4, JSRP1, MARCKSL1, CCDC124, WDR18, ZNF251, RP11-350O14.18, ZNF516, H6PD, MAPT, TONSL, NAT14, LMNB2, TUBA5P, GOLGA2P7, SSBP4, SH3PXD2B,
CEP131, CBX2, SLC37A4, EBF4, SAMD1, CSNK1G2, SLC45A1, LSM7, SOX4, SPTBN4, SLC2A3, JRK, LLGL2, LRATD2, PRR7, BFSP1, CHD7, ZNF517, SMIM19, FAM171A2, TFAP4, CITED4, STON1, CSRP2, TOP1MT,
PCCA, GNAL, EPPK1, NBEAL1, PACS2, DHCR7, PSD4, TIMELESS, RECQL4, TMEM132A, IGSF9, CACNA1H, PFKL, CTXN1, SCART1, ZNF250, NDST1, METRNL, GAS6, UNC5A, FAM167A, PROM2, ST6GAL1, ZNF787, CASKIN1,
CDT1, CRLF1, ANKRD20A2P, TRIM54, MCM2, MEF2C, COL18A1, LSS, SYT1, PPP1R16A, BRSK2, VPS51, LRRC3, RPLP2, RPL3, TCF3, BIN3, WNT4, NOTCH3, ADGRL1, ADCY3, PPIL6, BTBD2, CROCCP2, POLRMT,
PPM1J, CFAP91, THEM6, SELENOO, B4GALNT3, EPN1, CUTC, FES, MICOS10-NBL1, GRAMD4, PLEKHJ1, DIPK1B, CARHSP1, HIP1R, SQLE, KLC3, SLC66A2, C1orf198, TSNARE1, PTPRF, CECR2, NKD2, CD37, ZNF496, DDIT4,
EEF2, ANKRD37, OXLD1, KIAA0930, HES6, PLPP2, ADM, RASGRP2, FBXL6, RP5-1022E24.6, ZNF16, LAGE3, NT5DC2, EPOP, RBBP8NL, TLE2, ASMTL, PFKFB4, NAB2, RPL13, LRP3, MEX3A, BEX2, KIF26A, LTBP1,
LIG1, ALDOC, LPCAT1, MYCL, B4GALNT4, NRARP, MRPS26, LY6E, PER1, SOX8, SOX30, RPL8, FAM131C, RAD21, UBXN6, PHETA1, MZT2B, IQANK1, PEX5, SEPTIN5, TPPP, LAPTM4B, MAD2L2, MAPK8IP3, LSM4,
MRC2, PLEKHO1, ARHGEF19, ISYNA1, TRABD, HMGCR, EYA1, ANKRD22, OLFM2, FER1L4, SBK1, SAT1, ZNF74, CLEC11A, ZFP62, SLC68A1, MEX3D, SYNGR1, C14orf132, TSKS, TMEFF1, ADAMTS7, FASN, PKD1P1, RP11-1035H13.3,
GAA, PODXL2, FAM110A, MVD, GSDMD, FXYD6, KDM3A, CILP2, NR2F6, SH3YL1, TMEM54, ESRP1, CIBAR1, PRR5-ARHGAP8, SYT5, CTB-50L17.10, LMTK1, FBLN1, COX6C, MYC, KCNG1, OPN3, RNF44, MEX3B, FBN3,
RPS6, CA11, TMSB15A, BORCS8-MEF2B, SCD, CD24, POLD1, PIK3C2B, PGBD5, MAGI1, MPST, YEATS2, RNF122, NDUFS6, FOS, PRRX2, SMAD9, BCL7A, SORD, EGR3, PCDH7, EMP2, RPLP1, ARHGAP39, MROH1
